Set: CPC006 THP1 6H-BRD-K43620258-80.0
Species: Homo sapiens
Database: Enrichr library LINCS L1000 Chem Pert
Set type: genes differentially expressed after treatment with a drug or compound
Resource: https://clue.io/

Up-regulated or higher (206):
AASS, ABCC5, ABHD6, ACAD8, ADGRG1, AFF1, ALDH3A2, ANK2, ANKRA2, APOOL, ARHGAP19, ARHGAP22, ARID4B, ATP1B1, ATP6V0A1, ATXN1, BAG3, BEX4, BRD3OS, CAPG, CCL2, CCND2, CCP110, CD164, CD63,
CD80, CDC14B, CEP76, COL4A3, COPS7B, COPS8, CPD, CSK, CTSL, CYP51A1, DDX31, DICER1, DKFZP434A062, DNMT1, DNTTIP2, DTX2, ENDOU, ENPP1, EXOSC4, EXT1, FASTKD5, FBXO7, FGF14, FGFR4, FSD1,
GATA2, GJD2, GRK6, GSAP, HACL2, HFE, HIC2, HMGA2, HMOX1, HS3ST3A1, HSPA1L, HSPH1, HTR5A, HUNK, HUS1, IDUA, IFNGR1, IFNW1, IFT122, IGF1R, IGHM, IL27RA, IMPG1, INO80B, INPP5B,
IPO7, IPPK, ITGB1BP1, ITM2B, ITPK1, ITPR1, IVD, KBTBD11, KCNA2, KCNA3, KCNJ3, KCNK5, KCNMA1, KCTD7, KDM4A, KDM6A, KIAA0894, KIF18B, KRIT1, KRT6A, L1CAM, LDLRAP1, LRFN4, LRPAP1, LSM14A,
LTF, MAB21L1, MACIR, MAP2K2, MAPK1IP1L, MARS1, MEIS3P1, MELK, MISP, MLEC, MPP3, MPZL1, MSX1, MT1G, MTCL1, MTMR7, NBR1, NCAPD2, NCK1, NCR3, NEU2, NOS2, NPAS1, NPAS2, NPDC1,
NPEPL1, NPHP4, NPRL3, NPTN, NR3C1, NRXN2, NUDT9, OCEL1, ORC1, OSBPL1A, OSBPL7, PATJ, PAX4, PHKA1, PIP, PIP4K2A, PLCE1, PLEKHH3, POLR1HASP, PPFIBP2, PPIA, PPP1CA, PPP2R5D, PRAMEF11, PRDM10,
PRDM16, PRKCI, PRPF18, PRR14, PRR5, PSMD10, PTMA, PTPN21, PTPRO, QKI, QPCT, RABEPK, RACGAP1, REEP4, RPA1, RREB1, SFRP1, SLC25A13, SMC3, SNHG20, SOS2, SRCAP, SYNRG, SYTL2, TAF4,
TAF6, TAFAZZIN, TALDO1, TANC2, TAPBPL, TBC1D1, TCF3, TCP10L, TCP10L3, TDRD3, TEAD3, TM4SF1, TXNRD1, UBR7, USP15, VAMP2, VAMP3, WFDC8, YRDC, ZBTB24, ZKSCAN4, ZNF287, ZNF451, ZNF839, ZNF84,
ZNF93, ZNHIT1, ZNRF4, ZP2, ZPBP, ZRSR2

Down-regulated or lower (97):
DHRS2 COL1A1 CHI3L1 CA5BP1 CASP2 ATP7A DKC1 ACAT1 CEP135 ADAMTSL3 ETV1 CEBPE BABAM2 FAM114A2 FERMT2 CDSN HADHB FAHD2A CARS1 ADAMTS12 BCAT1 IFNA2 ZNF451 CD6 NOTCH1
AQP1 CRHR2 CD68 CNTFR COIL H3C11 CEP83 EXOC2 ARL6IP4 TRIB1 DYNLL1 SMIM8 CREBBP ESS2 GATA3 AMZ2 IGFBP3 ABLIM1 TMCO1 UBE2J1 ETFB SLC35F6 DOT1L FANCI ACYP2
EXOSC1 FAM163A FOXG1 CDKN2A TSR3 PTK2 COG7 CROCC PRKACA F10 ACTL8 NISCH ADH7 CSNK1D ATP6V1D CPSF6 ARRB2 CD24 SCAND1 ASS1 APEH ACTG1 BTG3 CCL18 DEPDC5
ESRP2 ADAM20 ATXN7L1 TOPBP1 FGFR2 IKBKE ADGRB3 ATP2B2 ACTC1 COX15 BTC HCG4 CPS1 ELP5 FBRS QTGAL ABHD5 SGCB YJU2 COL18A1 BZW2 SLC52A1
